CPC006 JHUEM2 6H-trichostatin a-10.0
Homo sapiens, Enrichr library LINCS L1000 Chem Pert

Set type: genes differentially expressed after treatment with a drug or compound
Resource: https://clue.io/

Up-regulated or higher (97):
CDK16, BRD3OS, LOXL2, MIF, LOC220594, CTSS, POLR3F, APOC4, DPT, PODXL, AQP1, PRY, CFH, DMWD, BNIP3, CD163, AKR1C2, ALG8, SLC38A6, APOE, REEP4, WASHC3, KHDRBS3, IGFBP1, ACKR4,
LIMCH1, IL17RC, LONP2, RASA1, TEDC2, ARHGAP35, ADCK2, KRT8, ITPK1, APIP, ITM2B, APOOL, GAR1, AAK1, NRG1, PROS1, CALM1, EPHA3, ZNF821, SOD2, ERBB3, PDE4A, RREB1, SQLE, GZMK,
AGL, F7, RAB2A, NQO2, GPI, APLNR, AOX1, PRX, CDKN2A, GHR, PPP1R14B, NPEPL1, LRTM1, SPPL2B, C1QA, CCDC144A, SPINK2, PLXNA1, RFPL2, WWC2, TADA3, AVIL, KIF18B, CD36, PXN,
CTBP2, ITCH, NFIB, PLP1, ATXN2L, LDLRAP1, CCNA1, CDK13, RRAGA, KAT7, NPM1, CD93, ALDH7A1, RPA1, ATP2B2, RBM8A, SRGN, HSPH1, RIMS2, RFX1, SRC, SLC30A10

Down-regulated or lower (69):
- METRN (meteorin, glial cell differentiation regulator)
- CCNT2 (cyclin T2)
- PSMB10 (proteasome 20S subunit beta 10)
- CAPZB (capping actin protein of muscle Z-line subunit beta)
- PRKCI (protein kinase C iota)
- CDH2 (cadherin 2)
- CEP97 (centrosomal protein 97)
- PFKL (phosphofructokinase, liver type)
- BTD (biotinidase)
- DAXX (death domain associated protein)
- CDK5RAP3 (CDK5 regulatory subunit associated protein 3)
- CAPN10 (calpain 10)
- LRPAP1 (LDL receptor related protein associated protein 1)
- TMEM258 (transmembrane protein 258)
- CILP (cartilage intermediate layer protein)
- CEP83 (centrosomal protein 83)
- PTPRJ (protein tyrosine phosphatase receptor type J)
- DOCK6 (dedicator of cytokinesis 6)
- GPR137 (G protein-coupled receptor 137)
- AGK (acylglycerol kinase)
- ERLIN1 (ER lipid raft associated 1)
- EIF5A (eukaryotic translation initiation factor 5A)
- DHRS2 (dehydrogenase/reductase 2)
- CALY (calcyon neuron specific vesicular protein)
- CR2 (complement C3d receptor 2)
- CRHR1 (corticotropin releasing hormone receptor 1)
- B3GALT1 (beta-1,3-galactosyltransferase 1)
- AP3D1 (adaptor related protein complex 3 subunit delta 1)
- BCR (BCR activator of RhoGEF and GTPase)
- GFPT1 (glutamine--fructose-6-phosphate transaminase 1)
- CASP3 (caspase 3)
- ACSL5 (acyl-CoA synthetase long chain family member 5)
- DNASE2 (deoxyribonuclease 2, lysosomal)
- ARL2BP (ARF like GTPase 2 binding protein)
- DENR (density regulated re-initiation and release factor)
- TSEN2 (tRNA splicing endonuclease subunit 2)
- CLEC7A (C-type lectin domain containing 7A)
- INTS15 (integrator complex subunit 15)
- CYP1A1 (cytochrome P450 family 1 subfamily A member 1)
- B3GNT1
- HRC (histidine rich calcium binding protein)
- RAB3GAP1 (RAB3 GTPase activating protein catalytic subunit 1)
- ENTPD1 (ectonucleoside triphosphate diphosphohydrolase 1)
- ILK (integrin linked kinase)
- ARHGAP33 (Rho GTPase activating protein 33)
- DMAC2L (distal membrane arm assembly component 2 like)
- CASP6 (caspase 6)
- GMNN (geminin DNA replication inhibitor)
- DNAJC4 (DnaJ heat shock protein family (Hsp40) member C4)
- CYB5B (cytochrome b5 type B)
- COX7C (cytochrome c oxidase subunit 7C)
- LPGAT1 (lysophosphatidylglycerol acyltransferase 1)
- EYA2 (EYA transcriptional coactivator and phosphatase 2)
- FBLN1 (fibulin 1)
- USP14 (ubiquitin specific peptidase 14)
- CTNND1 (catenin delta 1)
- CASKIN2 (CASK interacting protein 2)
- JMJD7 (jumonji domain containing 7)
- AGER (advanced glycosylation end-product specific receptor)
- RFX5 (regulatory factor X5)
- HRH3 (histamine receptor H3)
- EIF3M (eukaryotic translation initiation factor 3 subunit M)
- CDHR1 (cadherin related family member 1)
- CGREF1 (cell growth regulator with EF-hand domain 1)
- RRN3 (RNA polymerase I transcription factor RRN3)
- CCDC170 (coiled-coil domain containing 170)
- EPHB2 (EPH receptor B2)
- HNRNPDL (heterogeneous nuclear ribonucleoprotein D like)
- CRISP3 (cysteine rich secretory protein 3)
